IGFBP4
Homo sapiens, CM4AI KOLF21J CRISPRi Gene Perturbation Atlas, Harmonizome

Up-regulated genes (211):
APOBEC3F, GH1, AIPL1, CHRM4, OGA, SAMD9, SERPINC1, NOD2, TF, MCTS2, CLDN2, RGCC, YIPF7, FAM240B, RGPD4, ART4, MLC1, ATP13A4, ST3GAL5, FLRT2, DPEP2NB, CSH1, GSAP, NPFF, ZNF843,
NAA11, F2RL2, LHX9, UBE2H, SULT2A1, ZNF706, PITPNM2, TBXT, GREM2, KIF2B, KRABD1, LRCOL1, C1QTNF9B, H1-5, FBXL4, PEX14, CHAC2, ZNF114, ZNF575, CNOT6L, TKTL1, IFIT1B, SNRNP48, MS4A7, PRPH2,
SERPIND1, SGMS1, PGLYRP4, ZNF471, MXI1, HMG20B, PKHD1L1, IL1B, RPP21, SPATA31G1, H2BW1, RPS15, OSR1, RGS13, HS3ST3A1, VTN, DSG3, NSD1, ATP4B, VCX, IL19, CD163, GGT6, TMEM161A, DSG4,
SRD5A2, PCDHA13, FCER1G, GPR26, OR52N4, H4C15, THEMIS, ARHGAP40, ADAMTS19, APOF, MPHOSPH6, LGI1, CD5L, FAM156A, DNASE1L2, KRTAP12-1, NPY2R, TRIM10, NLRP8, TAF10, GSTT4, MUCL3, OR2AJ1, ANKRD20A1, LRRC10B,
GAGE2A, OR9Q1, LRRC43, PRDM1, TNFRSF14, DMRTC1B, TIMM50, ZNF71, ROPN1L, CLEC19A, LPAR3, BARHL1, ACTL7A, LRRC72, PON1, MAS1, SH3BP4, ABCA9, PATE1, TBX1, KCNJ2, TMEM176A, IRX1, SLC10A6, TMEM89,
HOXD1, WTAP, HOPX, ZC3H12A, BANF2, B4GALT3, H3-5, DYM, MOBP, TM4SF1, PLG, SCGB3A1, SLC39A5, SSTR5, AQP7, SBSN, RUVBL1, ACOT12, PRDM9, SCN10A, ADAM29, PHACTR3, SLCO1B3, MYF6, PSMD2,
OR2L2, TNFSF10, LURAP1L, PTGES, CHODL, CD248, NLRP5, CTDSPL, FGF21, PLA1A, ETAA1, FOXG1, LENG9, GTF3A, C19orf67, SLC6A13, TPBGL, CTSS, NPIPA6, KRTAP13-4, MS4A13, CXCL2, GBA3, ARHGAP44, PINK1,
FRK, ANKS4B, TAF2, FBXL13, LOC114841035, PCK1, RIPK3, LHX3, FOSL2, KCNK9, ADAM12, UCP1, SOX1, NCR3LG1, LOC112694756, NUCLEOLIN, ZSCAN4, OSR2, LAIR1, C10orf143, HEBP2, ERFL, IL12RB1, CNTF, FAM219B,
MAMDC4, C5AR2, TAT, STMND1, EPRS1, TMEM235, FUT5, LIMS2, SLC38A1, C15orf62, PGAM4
